Organism: Mus musculus
Source: Enrichr library SysMyo Muscle Gene Sets
Set type: genes differentially expressed in disease samples or models against controls
Resource: http://sys-myo.rhcloud.com/

Down-regulated or lower (174):
1700007F19Rik 1700019M22Rik 1700048O20Rik 1700097N02Rik 2310001H17Rik 2600014E21Rik 2610307P16Rik 4930421C12Rik 4930526L06Rik 8430419K02Rik A330008L17Rik Abca12 Abhd1 AC161762.1 Acot4 Acta1 Adam28 Akr1b7 Alb Alkbh6 Alpk2 Amacr Anapc2 Angptl4 Atp10b
AW551984 BC002059 C030005K15Rik Card19 Ccdc68 Cdh8 Chic1 Chst7 Cpsf1 Cpt1a Crtam Csn3 Cyp3a16 Dach2 Dcakd Cr2 Dhx32 Dmrta1 Dus4l Eef2kmt Ehhadh Elapor2 Elavl2 Fam216b Fam234a
Fas Fbxo4 Fbxw21 Foxp2 Frk Fstl5 Gabra1 Gabrb1 Gas2l3 Gba1 Gltd3 Gm1976 Gm5141 Gm8369 Grm7 Grm8 Grn Gtf3c3 Hao1 Haus8 Hbb-bh1 Hdac10 Herc6 Hint2 Hs6st2
Dap Ifi209 Ift25 Igkv4-57 Igkv4-81 Ildr2 Ints12 Itch Kera Krit1 Lin7a Lpar4 Lrpprc Lrrc4c Mapk12 Mettl22 Mir99ahg Mlh3 Mlycd Atr Mmp16 Mro Ms4a4b Pip Mt1
Mt2 Natd1 Naxd Ncam2 Ncoa6 Nek4 Nfil3 Nhp2 Nox4 Nucb1 Nxph1 Olfm3 Osbpl9 Palld Pcdh10 Pcp4l1 Pdc Pde6d Pef1 Phkg1 Plcxd2 Plin4 Plxna2 Prl7a2 Prl8a6
Ptchd4 Reg3a Rgs7 Robo1 RP23-346B1.1 RP24-328H10.1 Rpp30 Ruvbl2 S100a9 Sfmbt2 Shfl Slamf1 Slamf7 Slc18a1 Slc25a22 Slc5a12 Slc7a12 Smim8 Smpd1 Smr2 Smr3a Snap25 Sptan1 Sult1d1 Sult2a8
Syt4 Terb1 Tet2 Tprg1l Trappc11 Trir Tsga13 Ubl7 Ucp3 Unc5d Usp9x Veph1 Vmn1r14 Vmn1r29 Vmn1r51 Vstm2a Wdr83os Yif1b Zc3h6 Zfp101 Zfp280c Zfp941 Zfp994 Zscan26

Gene list: MGS762 Murine age12wk left ventricle pravastatin treated v WT GSE23101
Study: GSE23101
